# CPC009 HA1E 6H-BRD-K58618158-10.0

Organism: Homo sapiens
Source: Enrichr library LINCS L1000 Chem Pert
Set type: genes differentially expressed after treatment with a drug or compound
Resource: https://clue.io/

Up-regulated or higher (102):
ABCD3, ADCYAP1, ADH5, AK2, AKAP8L, ALDOB, AMT, AMZ2, ANKRD12, AP2S1, APEH, APOC4, ARHGAP35, ASGR2, B3GALT1, BCL2L10, BNC2, BRCA2, C5, CA4, CACFD1, CACYBP, CASKIN2, CASP8, CCL25,
CCR3, CDHR1, CDK13, CEP97, CFH, CMPK1, COCH, COMT, CPNE3, CPNE6, CRB1, CRTC3, CRY2, CTF1, CTRB2, DDX18, DICER1, DNASE2, DPM2, DTL, EN1, EP300, ERC2, ERGIC3, ERLIN1,
ETF1, FBXO9, GPR22, GYS1, H3C11, HADHB, HAX1, HDAC6, HEMK1, HOMER2, HSP90B1, HSPH1, IGHM, IL27RA, INVS, IPO7, ITCH, ITGB5, KAT6A, KCND3, KCNJ12, LAP3, LOXL1, MELK, NR0B1,
NR0B2, NTRK2, PKLR, PLXDC1, PLXNA1, PMAIP1, POLD4, PRB1, PTK2B, PWP1, RFX1, RNF34, RPAP1, RPL18, RRN3, SIKE1, SMC1A, SSTR3, SYNGR3, TM9SF1, TMEM258, TMEM267, TMEM97, TRPM3, UBE2C,
UTP25, ZNF586

Down-regulated or lower (33):
IKBKB, CCDC81, OXCT1, GOLGA1, STUM, COPS8, CDC14B, IGHM, GINS2, BTBD3, ENPP1, DNAJC22, GORASP2, ELOC, AKAP13, CPM, ALDH7A1, CCNC, CUL9, EPS8L1, CCL18, NOP14-AS1, DSC3, DHX29, ARID5B,
CD80, ARHGDIA, CCDC59, SLCO5A1, ALCAM, GPLD1, DR1, CCHCR1
